Experiment: ZNF217 OE HUMAN GSE35511 CREEDSID GENE 344 UP
Species: Homo sapiens
Database: ChEA3 benchmark signatures
Content: genes that go up after a single transcription factor is knocked out, knocked down or overexpressed (GEO study)

Genes (245):
ACAT2, ACTB, ACTG1, ACTN1, ACTR10, AJUBA, AMIGO2, ANLN, ANP32B, ANXA1, AP1M2, ARF6, ARL6IP1, ATP5F1B, ATP6V1G1, AURKA, B2M, BASP1, BRI3BP, CALM1, CAPN2, CAV1, CAV2, CCNB1, CCNG1,
CCT2, CD55, CD63, CDCA3, CDCA4, CDK4, CDKN1B, CDKN3, CENPK, CEP55, CHST15, CKS1B, CKS2, CNIH1, CNIH4, COPZ1, COX8A, CPOX, CRNDE, CSE1L, CTNNAL1, DDIT4, DDX47, DLGAP5, DPM1,
DYNLL1, DYNLT1, EDF1, EEF1A1P9, EEF1B2, EEF1G, EEF2, EMG1, EPS8, ERH, EVI2A, EZR, F2RL1, F3, FABP5, FAM133A, FDFT1, FLNB, FOXM1, FRMD6, FSTL1, FTH1P5, FTL, FUCA2, GAPDH,
GEM, GLO1, GNG10, GNPAT, GPRC5A, GSKIP, H1-0, H3P6, HEBP2, HEXB, HIF1A, HMGB2, HMGB3, HMGN1, HMGN2, HNRNPA1P10, HNRNPK, HSP90AA1, HSPB1, IARS1, ID1, IGFBP4, IGFBP7, IRF2BPL, IRS1,
ISCA2, KIF20A, KPNA2, KRT18, KRT7, KRT80, KRT81, KTN1, LASP1, LBR, LDHA, LDHB, LGALS1, LGALS3, LIMA1, LRP11, LRR1, MAP1B, MAPRE1, MRPL18, MSMO1, MT-CO1, MT-ND4, MYL6, NACA,
NACA4P, NDUFB1, NDUFC2, NEK2, NMU, NPC2, NPTN, NQO1, NSA2, NUCKS1, NXN, OGFRL1, ORMDL2, PALM2AKAP2, PCMT1, PCNA, PEA15, PFDN5, PFN1, PHB2, PHF19, PLAC8, PLP2, PLPP4, PNMA1,
PNMA8A, PRC1, PRNP, PRR13, PRSS23, PRXL2C, PSAT1, PSMB1, PSMC1, PTGES3, PTGR1, PTMAP5, PTTG1IP, PYGL, RACGAP1, RAD23B, RAD51AP1, RAP1B, RBM3, RPL11, RPL12, RPL15, RPL17, RPL22L1, RPL24,
RPL26, RPL27, RPL29, RPL35, RPL36, RPL36A, RPL36AL, RPL39, RPL5, RPL6, RPL7, RPL7A, RPL9, RPS13, RPS14P3, RPS16, RPS17, RPS19, RPS2, RPS20, RPS21, RPS25, RPS26, RPS29, RPS3,
RPS3A, RPS4X, RPS5, RPS6, RPSA, S100A10, S100A2, SACK1D, SET, SF3B5, SKA2, SLBP, SLC25A6, SMS, SNRPB, SPCS2P4, SRP9, STAU1, SUMO2, SUMO3, SURF4, TMA7, TMBIM6, TMSB4X, TOMM7,
TPT1, TPX2, TUBA1A, TUBA1B, TUBA1C, TUBB3, TUBB4B, TUFT1, UBE2C, UBE2E3, UBR7, UCA1, UCP2, UGCG, UHRF1, XAGE1B, XPOT, YWHAB, ZCRB1, ZFAS1
